Organism: Homo sapiens
Source: Harmonizome dataset NIBR DRUG-seq U2OS MoA Box Gene Expression Profiles
Set type: drug perturbation
Association: gene-drug perturbation associations by differential expression of gene following drug perturbation
Measurement: gene expression by RNA-seq

Increased expression (9):
APRT, FKBP1A, VKORC1, SLC12A7, PDIA4, ZNF740, SNRPA, NDUFA7, DRC4

Decreased expression (40):
- GOLM1 (golgi membrane protein 1)
- JPT1 (Jupiter microtubule associated homolog 1)
- C15orf61 (chromosome 15 open reading frame 61)
- GPX1 (glutathione peroxidase 1)
- FAM47E-STBD1 (FAM47E-STBD1 readthrough)
- RPS19BP1 (ribosomal protein S19 binding protein 1)
- BNIP1 (BCL2 interacting protein 1)
- MAPK14 (mitogen-activated protein kinase 14)
- TMED10 (transmembrane p24 trafficking protein 10)
- BZW2 (basic leucine zipper and W2 domains 2)
- NME1-NME2 (NME1-NME2 readthrough)
- KDELR2 (KDEL endoplasmic reticulum protein retention receptor 2)
- PSMD1 (proteasome 26S subunit, non-ATPase 1)
- KRT10 (keratin 10)
- ID1 (inhibitor of DNA binding 1)
- TFIP11 (tuftelin interacting protein 11)
- FAM219B (family with sequence similarity 219 member B)
- EMC6 (ER membrane protein complex subunit 6)
- TMEM50A (transmembrane protein 50A)
- SSR3 (signal sequence receptor subunit 3)
- SWI5 (SWI5 homologous recombination repair protein)
- ARL6IP1 (ARL6 interacting reticulophagy regulator 1)
- GMDS (GDP-mannose 4,6-dehydratase)
- ST6GALNAC4 (ST6 N-acetylgalactosaminide alpha-2,6-sialyltransferase 4)
- MAZ (MYC associated zinc finger protein)
- VMA22 (vacuolar ATPase assembly factor VMA22)
- SLC25A37 (solute carrier family 25 member 37)
- CCT6A (chaperonin containing TCP1 subunit 6A)
- TMA7 (translation machinery associated 7 homolog)
- COG1 (component of oligomeric golgi complex 1)
- HRAS (HRas proto-oncogene, GTPase)
- DOHH (deoxyhypusine hydroxylase)
- MAGEA3 (MAGE family member A3)
- COG3 (component of oligomeric golgi complex 3)
- BEX4 (brain expressed X-linked 4)
- ITPA (inosine triphosphatase)
- COX6A1 (cytochrome c oxidase subunit 6A1)
- PARP4 (poly(ADP-ribose) polymerase family member 4)
- EIF2D (eukaryotic translation initiation factor 2D)
- PIGW (phosphatidylinositol glycan anchor biosynthesis class W)

Set: BA-72-YP01_1uM
Dose=1uM, Methyl 2-[(4-fluorobenzoyl)amino]benzoate, Golgi ARF 1 (ADP-Ribosylation Factor) GTPase activator targeting ARF1 (Novartis, 310557)
Link: https://pubchem.ncbi.nlm.nih.gov/compound/310557
